Organism: Homo sapiens
Source: DSigDB
Evidence: expression signature from Connectivity Map microarrays

Down in HL60 cells (14):
- ATM (ATM serine/threonine kinase)
- ATP8B1 (ATPase phospholipid transporting 8B1)
- DCAF7 (DDB1 and CUL4 associated factor 7)
- EIF4A1 (eukaryotic translation initiation factor 4A1)
- FRY (FRY microtubule binding protein)
- GINS4 (GINS complex subunit 4)
- GNL3L (G protein nucleolar 3 like)
- LRRC37A3 (leucine rich repeat containing 37 member A3)
- MZT2B (mitotic spindle organizing protein 2B)
- PSMB2 (proteasome 20S subunit beta 2)
- RNF125 (ring finger protein 125)
- SNORA48 (small nucleolar RNA, H/ACA box 48)
- SNORA67 (small nucleolar RNA, H/ACA box 67)
- SNORD10 (small nucleolar RNA, C/D box 10)

Up in HL60 cells (3):
HMGCS1, NPM3, TAF15

Down in PC3 cells (1):
- PXN (paxillin)

Up in PC3 cells (4):
- SF1 (splicing factor 1)
- LINC00273 (long independently transcribed non-coding RNA 273)
- BLTP2 (bridge-like lipid transfer protein family member 2)
- IFI6 (interferon alpha inducible protein 6)

Compound: ethisterone
